# BRD-K25933460

Organism: Homo sapiens
Source: Harmonizome dataset LINCS L1000 CMAP Chemical Perturbation Consensus Signatures
Set type: small molecule perturbation
Association: gene-small molecule associations by differential expression of gene following small molecule perturbation
Measurement: gene expression by L1000 assay

Increased expression (244):
RO60, ADNP2, FAT1, BCLAF1, HNRNPU, RBM26, TCF7L1, NCOR1, ROCK1, SLC20A2, MAN1A2, SREK1, MID2, USP34, GSPT1, KTN1, NBEA, EP400, ENAH, TMEM131, RFX7, PDS5B, NONO, SMG7, SNX1,
C2CD3, EMSY, MYO10, NOL9, SEC63, ZNF43, PTPRK, ERBIN, MGAM, PTPN12, TRIP12, PHKA1, ATRX, ATAD2B, NACA, DLG5, DDX21, SDCBP, SUPT16H, GNE, CORO7, CEP350, NBPF10, NID2, CABIN1,
HNRNPH1, ZNF750, IFNA10, TLK1, LINC01963, CBX5, RANBP2, CDC42SE1, ARNT2, TCERG1, SORCS3, DNMT1, RTN4, AHNAK, PPP6R3, KIF13A, IKZF2, BRWD1, ITPR1, PAK2, RGP1, SON, DDX18, HNRNPM, TASOR2,
KDM3B, TUG1, COL1A2, ZNF235, DDX5, NINL, PTEN, ATXN10, PHLPP1, IMMT, MAP3K1, KPNA6, NETO2, TRIM44, TPR, RPGR, MAGI2, ZNF107, RBFOX2, IGFBP1, PHC1, CUL4A, FAM184A, RAB36, LRRC8B,
CES3, CSGALNACT1, CCNT2, ASIC1, EPS8L1, MTOR, DDX3X, IKBKB, MSL2, GJA1, MAN2C1, NCOA1, PTPN13, ARL4C, PRRC2C, C22orf46P, CA5B, CPLANE1, RPS6KB1, CFAP44, ZFP2, EGLN3, SENP6, LINC01278, MRPS14,
LHCGR, GTF2H2B, TJP1, ABCA1, MTCL1, SMARCA5, MORF4L1, DNAI4, HIP1R, CEP68, MYRIP, ANXA1, SEC24B, PSME4, SF3B1, SLTM, METTL3, CACNB2, GGA2, SATB1, KRT32, VPS35L, TOPORS, PTPRF, CLPX,
ZC3HAV1, AGBL2, TMEM147-AS1, THAP12, RRN3, FAM169A, ADAM9, TMEM248, RREB1, MYO1B, USP16, DNMBP, ZNF180, SERBP1, ADNP, USP47, CASD1, CELSR1, NEU3, U2SURP, ANKRD12, IPO9, PTGES3, GNA14, EIF4G2,
SLC7A1, EFS, CRIM1, CHST10, ADAM22, IFT88, EIF6, ZNF532, PNISR, ADAMTS6, CKAP4, PPARGC1A, BRD4, LAMA1, AZF1, ZC3H11A, ATF7IP, ATP6V0A4, RBM25, PRC1, ZBBX, MLLT3, MAPK1, SLITRK2, MAPK1IP1L,
RIC3, NOTCH2NLA, WEE1, RBL2, ANP32E, FAM168B, LOC155060, IFT81, IBTK, NUCLEOLIN, RNF38, ZNF281, GDI2, DDX46, FAM234B, ILF3, PABPC1, PIKFYVE, ELK4, ZNF287, ZEB1, MPDZ, ANKH, WWC3, SCAPER,
SRRM1, FGR, PLEKHS1, DENND4A, SMARCA1, DDX17, SLC38A10, OR52A1, PRKAR1A, BAZ1A, DRC4, SPTLC3, PKD1P1, GBE1, GRAMD1B, PHLPP2, MAP3K9, ZBED4, LY6G5C

Decreased expression (214):
NAA10 NDUFA3 FLRT2 LAGE3 SSR4 GAMT PQBP1 NDUFB7 CINP ACOT8 GET3 UROS TBCC NDUFS7 SERPINA1 ECHS1 SLC10A3 ATOX1 DNASE2 TSEN34 ERG28 COX5B RRAS UQCRQ MOSPD3
EMD NENF MECR PLLP ELOB NDUFA8 PUS3 LSM4 TMEM160 SIVA1 OXT BST2 MRPS15 TMEM187 LIN7B CLU C19orf53 FANCA ZNHIT1 CSF3 LSM7 PSMB10 SIRT2 GATC CPT2
PPID ATP5MC1 EFCAB11 GJB1 TMEM115 HAUS7 RTL8C IDH3G SDHAF1 CST3 PNPLA3 ISOC2 HADHA SERF2 CCDC28B FZD8 ZNF576 NDUFB11 NAT1 CCDC69 TLL2 THAP3 EDEM2 SLC12A8 ATP5IF1
AK1 CAV3 UQCR11 NDUFB8 TUSC2 MRPS18A HSD17B7 HUS1 PLSCR1 CDKN1C LMCD1 BTN2A3P AKIRIN1 IL10RB CTNS MCTS1 APOO AIFM1 PFDN6 TSLIG2 BUD23 FAM174C TNNT3 ATP6V0A2 MYL6B
CDK5 SSNA1 RPS6KA1 FADS3 MCUR1 TFPT PSMD8 TNNI2 GSDMD NNMT TNNT1 BCAP31 ERI3 PRDX2 RNF34 C1orf50 PSME1 RABAC1 RAMP1 ANKRD2 U2AF1 LMAN2 EMC6 TBCCD1 ZMAT5
NDUFA1 FAM3A RNASEH2A SAA3P GNA15 BRSK2 TNFSF4 NTAQ1 SCNN1A POP4 VTI1B PSMG1 ANK1 RNF5 FAM50A COMMD9 APEH TNNC2 MYL3 HSD17B8 RBMX2 TUBA1B CARHSP1 MILR1 EDF1
PSME2 TSPAN31 UBE2S FIS1 DHCR24 SDF2 HDHD3 KLF5 NPRL2 ZNF79 ENPP2 TACO1 ZFYVE21 RYR1 MPPE1 TMEM70 EIF3K TRAPPC4 PRKCG PTGDS AVPI1 NSDHL SYT5 ACTL7A RPS6KB2
PLEKHF1 SPATS2 STON1 ECH1 LAMTOR2 POLE3 ALDOC FKBP14 DUSP13B LACTB2 UBL4A BAD BABAM1 TSG101 AURKAIP1 SCNM1 PKD1L1-AS1 OTULINL GCDH TMUB2 ZNF124 TPM3 KLHDC3 MGMT EPHX1
NOSIP MOAP1 TMBIM4 PPA1 LRRC42 DIABLO TIMM17B CORT POP7 DNAJC12 ELP5 S100A13 EPHA4 SLC18A3
